KLF4 (DataSet_01_339)
Homo sapiens, KnockTF

Method: differential expression after knockdown or knockout of a transcription factor or cofactor; direction is not given

Most changed genes, in the source's order (500):
SERPINB4, CLDN17, MIR301A, MIR10B, CASP14, CEACAM7, SERPINB3, MIR136, MMP9, MIR208A, RARRES1, MIR302A, MIR516B1, H19, TMPRSS11B, DIO2, MMP1, CCL20, ATP12A, C1QTNF9B, S100A7A, RPTN, HRNR, DLEU2L, SAA2,
CEACAM5, SERPINA3, TPRG1, MIR15B, C18orf32, VTCN1, SERPINB9, MIR302B, COXFA4L3, SPRR4, CRNN, PTPN22, MUC1, PDZK1IP1, KLF4, SLC15A1, CUZD1, ZNF865, C3, CDSN, ZPBP2, HSD17B2, CYP2C18, ALDH3B2, DSG1,
CARD17P, ANTXRL, SERPINA1, CD14, LMAN2, CD177, VNN3P, LY6G6C, THBD, NRCAM, ZNF847P, TRPV6, VPS50, ALDH1A1, VGLL3, MIR96, IGFBP3, FAM3D, SCARNA15, TMT1A, SNORD114-6, PPP1R3C, FN1, GSDMA, DNAI7,
PLA2G4E, GUCY1A1, CWH43, MUC16, S100A7P3, SULT1E1, TM4SF19, NECAP1, MIR153-1, KRTAP21-1, FBXO28, PLA2G2F, GABRE, UGT2B10, TLR2, SUMO1P3, COG6, S100A7, PDRG1, AKNAD1, VNN2, CYP1A1, SGPP2, FNDC4, CRCT1,
CFB, SPINK1, MIR142, REDIC1, GZMK, KCNG1, C12orf75, CXCR1, GPNMB, CTSC, SIPA1L2, SPINK7, SLC25A21, DNAJB5, CPM, IL1R1, RAB11FIP1, MUC20, PAG1, CDC6, GSTA5, MIR181A2, TMEM14A, OR5K1, POF1B,
CALB2, IL32, CEP57L1, LIPH, OR5P2, SEMA6A, SPINK6, FBXO33, TSPAN1, TCHHL1, DEFB1, KRT75, C14orf39, TCP11L2, KRT23, WFDC5, MCTP1, ADGRE2, MAL, SLCO1A2, GNGT1, TPRX1, EEIG2, S1PR1, S100A12,
CLEC4E, GDA, KLRB1, SLITRK6, FRZB, ANKRD52, CLDN24, PGCKA1, C12orf76, PTPN11, PRSS22, UBE2W, LAMB4, CIBAR1, CR1L, IL1RAP, CEACAM6, SLC46A3, DUSP10, LOX, CFAP97D1, FUT2, MIR199A1, KRT15, TNC,
BAMBI, TPD52, P4HA1, RASGRP3, CCNA1, EPHX3, PTGES, SLC5A1, C1D, CARD18, ENHO, ARHGDIB, LCE3E, DEFB103A, STEAP1, MIR186, CBLB, ADSS2, DUSP19, MIR519A1, TRIM63, MIR101-2, GPX2, ST8SIA6, ODC1,
TIMP2, NDUFA7, ELF3, CXCL5, IGFL1, RAD51AP1, IFIT1, HK1, TCTN3, ATE1, FHDC1, EEF1E1, RAET1L, CEACAM8, CATSPER2, CXCL17, ADAMTS9, MIR153-2, RAB38, SPINT4, ABCG2, KPNA7, GRIA2, SLURP1, TYMP,
SAMTOR, SERPINC1, PROS1, WWTR1, WDR17, MIR10A, LINC01559, NPY5R, CFAP141, FAM133A, CTSB, OR10AD1, TATDN1, DEFB129, SAMD13, OR2M2, EXOC2, S100P, FBXL13, GLIPR2, MINDY3, ZNF287, CP, EVI2A, CXCL2,
GCNT4, IL24, DEPP1, PIWIL2, ERMP1, DEFB134, C1QTNF9, TGFB1, SPZ1, GRAP, NMU, TTC5, HEPHL1, IFT20, NLRP10, EIF4H, MAD2L1, SMCO1, NDC80, DIO3, CTSS, MIR124-3, CRAT, VCAN, DCTN5,
GDPD2, IL33R, ZNF117, SNORA69, AMN1, GDAP1, NIPAL4, NOD2, TREM1, FAM111B, GABARAPL3, COX15, BMP10, PLS1, S100A9, VNN1, COPS4, C1orf198, QDPR, SLC27A2, TIMD4, SAA1, ICOS, GSTM5, RRAGD,
CMKLR2, ENPP1, TAS2R40, NOTCH3, TMPRSS13, E2F7, KYAT3, TDG, TMEM132A, CD274, TXNRD1, TC2N, SELENOP, KLHL15, POLR3B, SFT2D1, CD244, MIR410, CLCF1, MAF, KRT4, WDR54, ZBBX, CLNS1A, LXN,
IL6, PDE11A, GSR, CYP4Z2P, TTC19, PBK, KLRC1, CKMT1A, NCEH1, BAAT, PLEKHA3, TUBE1, RAB31, CMBL, SEC14L3, B4GALNT2, MED8, ARMC2, THAP2, SATB2, SPINK5, CRISP3, CIB2, SEL1L2, DNAI3,
ISL1, GCNT3, NRG4, UCA1, CDC45, FMO1, TTC9, KBTBD12, ADD2, ENDOU, IFI44, SPATA6, CENPW, CFAP36, GPR157, DNAJB4, ALDH1A3, PGLYRP2, GPAT3, OR5K2, FSCB, KLK7, CA5A, PLLP, CD55,
MMP10, CLDN12, ATXN3L, SCGB1D4, LIPI, GBA1LP, IL6R, SOD1, PLA2G4A, IL33, TFPI, CRABP2, NCF2, ZSCAN4, RBM22, SOD2, PAX9, DPY19L2P4, KRT222, THBS3, ERO1A, ALOX12B, NUDT7, STEAP4, WNT5A,
XKRX, TFPI2, DNAH11, FZD6, TBCEL, MRPL51, ZNF578, IMMP1L, ARMCX4, CTDSPL2, SQSTM1, CATSPERB, ASB15, SHISAL2A, RAB14, CARNMT1, CC2D2B, SNORD64, GAA, SOX4, CXCL1, RASSF9, SCN3A, DUOXA2, GTPBP8,
PLCB4, SCGN, NIPAL3, SEC22C, NUP43, TNR, CYP2C8, BBOX1, TRPC4, RAD51C, CD300LD-AS1, GLRX, DGAT2L6, KPNA1, GBP2, LHFPL2, PRDM9, KLHL8, PWP1, SLF1, DCBLD1, ALOX15B, PHOX2A, TM4SF20, WFDC12,
PLEKHM1, OR51D1, MATN3, LAMA4, COX8A, TLR3, PHLDA3, UPK2, SLC16A13, ULBP2, FIG4, RHCG, CIMAP1B, NPTN, CFAP263, TUFT1, NAMPT, ADIPOR2, IFITM1, DDX18, RPF2, EPHB2, PSMA3, SUMF1, RHOBTB3,
CENPK, SPEN-AS1, EIF1AD, SCOC, GSTM1, TDO2, BOLL, PSD, WIF1, POU6F2, ORM2, MISO1, TMEM14EP, ERBB3, TMEM51, OR4N4, BMP2K, L1TD1, RAPGEF5, OR1F2P, TM2D2, SNORD20, ACP3, ANKRD30A, KIAA0040
